Organism: Mus musculus
Source: Enrichr library TF Perturbations Followed by Expression
Set type: genes differentially expressed after knockdown, knockout, mutation or overexpression of the named gene
Resource: http://www.ncbi.nlm.nih.gov/geo/

Up-regulated or higher (328):
Abcg1, Acbd3, Accsl, Acp5, Acyp2, Adgra2, Adgrf5, Adgrg6, Adrb3, Ago2, Ak4, Akap9, Akirin1, Akr1a1, Ammecr1, Amn, Ankrd49, Arg2, Ash1l, Atg4c, Atp6v0b, Atp6v0e2, Atpaf1, Rad54l, Aurkc,
Baz2b, Bend5, Bmp8a, Bmp8b, Btbd19, Btf3l4, Caap1, Calhm6, Camk2b, Capn3, Ccdc120, Ccdc163, Cdc20, Cdh5, Cdkn1c, Cenpe, Cep135, Cfap91, Chchd2l2, Chd2, Chrna5, Cidea, Clps, Coa7, Col26a1,
Col9a2, Cox15, Cpeb2, Cpt2, Crebbp, Csn3, Cspg5, Cstf2t, Scp2, Ctps1, Cxcr4, Cyp4x1, Dazl, Dclk3, Ddx6, Dhcr24, Dipk1a, Dmap1, Dmrtb1, Dnajb3, Dnajc6, Dock7, Dph2, Dusp5, Ebna1bp2,
Echdc2, Efcab14, Efcab7, Eif2b3, Eif3a, Eif4g1, Elavl4, Entpd7, Ephx2, Epm2aip1, Eps15, Esco1, Esf1, Eva1a, Exo5, Faah, Faf1, Fam178b, FAM183BP, Fam193a, Fancd2os, Fetub, Fkbp6, Fmr1nb, Foxa1,
Foxj3, Fpgt, Gabarapl1, Gadd45a, Galnt2, Gas2l3, Gcm1, Gli1, Got1, Gpbp1, Gpbp1l1, Gprc5a, Gpx7, Grk3, H2ac25, H2bc27, H4c11, H4c2, H4c3, Haspin, Hgd, Hivep3, Hmgn3, Hook1, Hpdl,
Ift25, Ift74, Igsf3, Ipo13, Ipp, Itgb3bp, Jak1, Jam2, Jun, Kank4, Kdm6a, Kif2c, Klf4, Klk8, Kmt2e, Krt19, Krtdap, Kti12, L1td1, Lad1, Ldhb, Leprot, Lgi2, Lin54, Tgs1,
Lipa, Lpar1, Lrrn4, Lrrc41, Lrrc42, Lrtm2, Luzp1, Macf1, Mageb16, Magef1, Magoh, Magohb, Manba, Maoa, Map10, Map6, Map7d2, Mier1, Mknk1, Mks1, Mmachc, Mob3b, Mobp, Morc1, Mrpl37,
Msantd4, Mtus2, Myl7, Myo1f, Mysm1, Ndc1, Ndufs5, Nefh, Nfyc, Nipbl, Nostrin, Noxred1, Nphs1, Nrdc, Nrp2, Nrsn2, Nsun4, Nxn, Oma1, P3h1, Pabpc4, Pakap, Pars2, Ggt1, Pik3r3,
Pimreg, Plaa, Plekhd1, Plet1, Plk3, Plpp3, Ccn3, Pnma5, Pomgnt1, Ppcs, Ppie, Ppih, Pramel12, Pramel13, Prkaa2, Prom1, Prpf38a, Prph, Cap1, Psma8, Ptch2, Ptgs2, Ptprf, Rab3b, Rara,
Rarb, Rb1cc1, Rbp1, Rec114, Rerg, Rimkla, Rims3, Rlf, Rnf11, Rnf141, Rnf169, Rock1, Rpl39l, Rsph4a, Rtn1, S100a6, Scaper, Scmh1, Selenop, Sema3e, Serpinf1, Sfmbt2, Sft2d3, Sgms2, She,
Six4, Slc15a1, Slc25a28, Slc25a31, Slc2a1, Slc35d1, Slc35f3, Slc38a4, Slc39a6, Slc43a3, Slc9b1, Slco4c1, Slco5a1, Smap2, Smc2, Smc4, Sohlh2, Sorcs2, Sox13, Spata6, Spesp1, Sqle, Srsf12, Ssbp3, Stil,
Stk31, Stmn2, Stra8, Svbp, Syce1, Sycp2, Szt2, Tal1, Tceal1, Tek, Tesk2, Tex12, Thoc2, Tle6, Tlnrd1, Tm2d1, Tm4sf5, Tmem125, Tmem218, Tmem35a, Tmem69, Tmtc1, Tnfrsf13c, Toe1, Tppp3,
Tram1l1, Trit1, Tsix, Tspyl5, Ttc39a, Ttc4, Tubb2b, Tubb3, Tusc1, Tut4, Txndc12, Uchl1, Uqcrh, Urod, Usp1, Usp24, Zc3h13, Zc3h15, Zcchc18, Zfhx4, Zfp69, Zfyve28, Zic2, Zkscan4, Zmpste24,
Zp3, Zswim5, Zyg11a

Down-regulated or lower (136):
Sumf1, Fstl1, Meis2, Ntaq1, Vpreb1a, Tnfaip6, Hoxb13, Hhex, Exoc3l, Tpp1, Gna14, Msn, Dhrs4, Scube2, Hoxd4, Hoxb1, En2, Arhgdig, Sat1, Derl3, Hmgcs1, Paip1, Cep43, Fah, H2bc18,
Gpatch3, Pbx1, Tafa4, Irx2, Bcl2l15, Pla2g7, Nkx6-3, Chchd10, Mmp11, Mrc1, Hoxd1, Lpin1, Cyria, Btla, Calcoco2, Kcnt2, Flrt3, Plvap, Tm7sf2, Igip, Moxd1, Fndc4, Fam111a, Spidr, Hmga2,
Fez1, Slc7a11, Syt13, Map3k8, Sncg, Rxrg, Arhgap19, Ssbp2, Alox15, Ttyh3, Pim2, Npr3, Dpp7, Snhg3, Tesc, Gast, Niban1, Gab1, Bahcc1, Tbx15, Apobec1, Sox6, Enpep, Ap1s2, Acadsb,
Slc27a3, Mia, Sned1, Spns1, Flot2, Cisd3, Bcl11a, Pdgfrl, Ebf1, Optn, Pepf, Arhgap45, Pam, Lpxn, Tekt2, Bmp2k, Phactr3, Serpine2, Wt1, Meis1, Fkbp10, Ralgapa2, Rabl3, Esam, Ildr1,
Cdh2, Insyn2b, Gm26688, Gpm6a, Apoe, Egr1, Vat1l, Bst2, Sfrp1, Prdm1, Mest, P2rx3, Lefty2, Lemd1, Gata3, Ptk7, Ugdh, Crybg3, Eya1, Cyp11a1, Rhbdd1, Dhrs1, Twist1, Pou3f1, Klf15,
Efhd1, Ranbp17, Hoxb5, Amdhd2, Dars2, Egfl6, Ttc23, Tfap2a, Mras, Pou4f2, Ttr

Gene list: RARA KO MOUSE GSE31280 CREEDSID GENE 1677
Study: GSE31280
